Set: CPC019 VCAP 24H-BRD-K94544211-10.0
Species: Homo sapiens
Database: Enrichr library LINCS L1000 Chem Pert
Set type: genes differentially expressed after treatment with a drug or compound
Resource: https://clue.io/

Up-regulated or higher (91):
- AASS (aminoadipate-semialdehyde synthase)
- ABHD2 (abhydrolase domain containing 2, acylglycerol lipase)
- ADAR (adenosine deaminase RNA specific)
- ADCY9 (adenylate cyclase 9)
- ADCYAP1 (adenylate cyclase activating polypeptide 1)
- ADH5 (alcohol dehydrogenase 5 (class III), chi polypeptide)
- AGPAT1 (1-acylglycerol-3-phosphate O-acyltransferase 1)
- AKR1C2 (aldo-keto reductase family 1 member C2)
- AKT1 (AKT serine/threonine kinase 1)
- ALDH7A1 (aldehyde dehydrogenase 7 family member A1)
- ALOX5AP (arachidonate 5-lipoxygenase activating protein)
- ALPK1 (alpha kinase 1)
- ANGEL2 (angel homolog 2)
- ANXA2P1 (annexin A2 pseudogene 1)
- ANXA2P2 (annexin A2 pseudogene 2)
- AOX1 (aldehyde oxidase 1)
- AP3S2 (adaptor related protein complex 3 subunit sigma 2)
- APIP (APAF1 interacting protein)
- APOE (apolipoprotein E)
- ASCC3 (activating signal cointegrator 1 complex subunit 3)
- ASIC2 (acid sensing ion channel subunit 2)
- ASPN (asporin)
- ATP5MJ (ATP synthase membrane subunit j)
- BABAM2 (BRISC and BRCA1 A complex member 2)
- BAX (BCL2 associated X, apoptosis regulator)
- BLK (BLK proto-oncogene, Src family tyrosine kinase)
- BMP1 (bone morphogenetic protein 1)
- C5 (complement C5)
- CACNA1I (calcium voltage-gated channel subunit alpha1 I)
- CALM1 (calmodulin 1)
- CAPN10 (calpain 10)
- CASKIN2 (CASK interacting protein 2)
- CASP1 (caspase 1)
- CBLL1 (Cbl proto-oncogene like 1)
- CCDC144A (coiled-coil domain containing 144A)
- CCDC91 (coiled-coil domain containing 91)
- CCNA2 (cyclin A2)
- CD209 (CD209 molecule)
- CD8B (CD8 subunit beta)
- CDKN2D (cyclin dependent kinase inhibitor 2D)
- CELF3 (CUGBP Elav-like family member 3)
- CLOCK (clock circadian regulator)
- CNOT8 (CCR4-NOT transcription complex subunit 8)
- COLGALT2 (collagen beta(1-O)galactosyltransferase 2)
- COX7A2 (cytochrome c oxidase subunit 7A2)
- CRB1 (crumbs cell polarity complex component 1)
- CRCT1 (cysteine rich C-terminal 1)
- CRYGA (crystallin gamma A)
- CRYGC (crystallin gamma C)
- CST8 (cystatin 8)
- CYLD (CYLD lysine 63 deubiquitinase)
- DACT1 (dishevelled binding antagonist of beta catenin 1)
- DBP (D-box binding PAR bZIP transcription factor)
- ECHDC2 (enoyl-CoA hydratase domain containing 2)
- ESYT1 (extended synaptotagmin 1)
- ETAA1 (ETAA1 activator of ATR kinase)
- FBXO24 (F-box protein 24)
- GAR1 (GAR1 ribonucleoprotein)
- GCAT (glycine C-acetyltransferase)
- GPER1 (G protein-coupled estrogen receptor 1)
- GPRASP3 (G protein-coupled receptor associated sorting protein family member 3)
- GYS1 (glycogen synthase 1)
- IFI44L (interferon induced protein 44 like)
- IGHM (immunoglobulin heavy constant mu)
- IL1R2 (interleukin 1 receptor type 2)
- INF2 (inverted formin 2)
- IPO9 (importin 9)
- IQGAP1 (IQ motif containing GTPase activating protein 1)
- MAGEB2 (MAGE family member B2)
- MCTP1 (multiple C2 and transmembrane domain containing 1)
- MNAT1 (MNAT1 component of CDK activating kinase)
- MSX1 (msh homeobox 1)
- NRSN2 (neurensin 2)
- NRTN (neurturin)
- PKP3 (plakophilin 3)
- PLS1 (plastin 1)
- PPIL2 (peptidylprolyl isomerase like 2)
- PPP1R14B (protein phosphatase 1 regulatory inhibitor subunit 14B)
- RABL6 (RAB, member RAS oncogene family like 6)
- SKIC2 (SKI2 subunit of superkiller complex)
- SPACA9 (sperm acrosome associated 9)
- STK10 (serine/threonine kinase 10)
- STX1A (syntaxin 1A)
- SYNGR3 (synaptogyrin 3)
- TMCO1 (transmembrane and coiled-coil domains 1)
- TPI1 (triosephosphate isomerase 1)
- XK (X-linked Kx blood group antigen, Kell and VPS13A binding protein)
- ZWILCH (zwilch kinetochore protein)
- ZWINT (ZW10 interacting kinetochore protein)
- ZXDB (zinc finger X-linked duplicated B)
- ZXDC (ZXD family zinc finger C)

Down-regulated or lower (29):
ABHD2 ADGRE3 ALOX12 ATP2C1 C6orf62 CNOT4 CTTN DNAJC9 DPP6 EED EIF4EBP1 ERC2-IT1 FBXW10B FKBP4 FLJ11292 GRAMD4 GUCY1A2 H2AC6 HLA-DQB1 HLA-DRA HTR2C IKBKE KIF18B MYDGF PSMG1
SESN1 SHB TGFBR2 TNIP1
